Gene set: LJP008 A375 24H-decitabine-0.12
Species: Homo sapiens
Database: Enrichr library LINCS L1000 Chem Pert
Set type: genes differentially expressed after treatment with a drug or compound
Resource: https://clue.io/

Up-regulated or higher (40):
- KRT8 (keratin 8)
- MXRA7 (matrix remodeling associated 7)
- EZR (ezrin)
- SFN (stratifin)
- CD52 (CD52 molecule)
- LIMCH1 (LIM and calponin homology domains 1)
- IFIT1 (interferon induced protein with tetratricopeptide repeats 1)
- F2RL1 (F2R like trypsin receptor 1)
- IL7R (interleukin 7 receptor)
- DEFB1 (defensin beta 1)
- KLF4 (KLF transcription factor 4)
- IKZF1 (IKAROS family zinc finger 1)
- CRIP2 (cysteine rich protein 2)
- CCNA1 (cyclin A1)
- ENO1 (enolase 1)
- ID4 (inhibitor of DNA binding 4)
- SRGN (serglycin)
- PTN (pleiotrophin)
- ME2 (malic enzyme 2)
- ATF3 (activating transcription factor 3)
- ANXA10 (annexin A10)
- KRT13 (keratin 13)
- TAGLN2 (transgelin 2)
- SAMHD1 (SAM and HD domain containing deoxynucleoside triphosphate triphosphohydrolase 1)
- PRAME (PRAME nuclear receptor transcriptional regulator)
- LGALS1 (galectin 1)
- ADIRF (adipogenesis regulatory factor)
- CXCL8 (C-X-C motif chemokine ligand 8)
- GPRC5A (G protein-coupled receptor class C group 5 member A)
- ACKR3 (atypical chemokine receptor 3)
- PFKL (phosphofructokinase, liver type)
- CFD (complement factor D)
- S100A8 (S100 calcium binding protein A8)
- TMEM100 (transmembrane protein 100)
- C6orf62 (chromosome 6 open reading frame 62)
- GNG11 (G protein subunit gamma 11)
- FXYD6 (FXYD domain containing ion transport regulator 6)
- S100A2 (S100 calcium binding protein A2)
- RGS2 (regulator of G protein signaling 2)
- PPARG (peroxisome proliferator activated receptor gamma)

Down-regulated or lower (28):
- AKR1C3 (aldo-keto reductase family 1 member C3)
- ALDH1A1 (aldehyde dehydrogenase 1 family member A1)
- THBS1 (thrombospondin 1)
- A2M (alpha-2-macroglobulin)
- PELI1 (pellino E3 ubiquitin protein ligase 1)
- IFITM1 (interferon induced transmembrane protein 1)
- HLA-DQA1 (major histocompatibility complex, class II, DQ alpha 1)
- H3-3B (H3.3 histone B)
- LAMA4 (laminin subunit alpha 4)
- DLC1 (DLC1 Rho GTPase activating protein)
- STOM (stomatin)
- TENT4A (terminal nucleotidyltransferase 4A)
- ATP11B (ATPase phospholipid transporting 11B (putative))
- PYCARD (PYD and CARD domain containing)
- CHN2 (chimerin 2)
- ENPP2 (ectonucleotide pyrophosphatase/phosphodiesterase 2)
- HTRA1 (HtrA serine peptidase 1)
- SFRP1 (secreted frizzled related protein 1)
- ANPEP (alanyl aminopeptidase, membrane)
- SERPINF1 (serpin family F member 1)
- CEACAM1 (CEA cell adhesion molecule 1)
- DIPK1A (divergent protein kinase domain 1A)
- HBD (hemoglobin subunit delta)
- CA1 (carbonic anhydrase 1)
- SCGB1D2 (secretoglobin family 1D member 2)
- TCF4 (transcription factor 4)
- AHSP (alpha hemoglobin stabilizing protein)
- BAMBI (BMP and activin membrane bound inhibitor)
